# CPC005 A375 24H-cgs 15943-10.0

Organism: Homo sapiens
Source: Enrichr library LINCS L1000 Chem Pert
Set type: genes differentially expressed after treatment with a drug or compound
Resource: https://clue.io/

Up-regulated or higher (69):
- FZD9 (frizzled class receptor 9)
- SPICE1 (spindle and centriole associated protein 1)
- IL22RA1 (interleukin 22 receptor subunit alpha 1)
- ZZEF1 (zinc finger ZZ-type and EF-hand domain containing 1)
- AKT1 (AKT serine/threonine kinase 1)
- GABRA6 (gamma-aminobutyric acid type A receptor subunit alpha6)
- ASB6 (ankyrin repeat and SOCS box containing 6)
- ISG20 (interferon stimulated exonuclease gene 20)
- GART (phosphoribosylglycinamide formyltransferase, phosphoribosylglycinamide synthetase, phosphoribosylaminoimidazole synthetase)
- ZZZ3 (zinc finger ZZ-type containing 3)
- ARHGEF6 (Rac/Cdc42 guanine nucleotide exchange factor 6)
- CEP97 (centrosomal protein 97)
- SIGLEC8 (sialic acid binding Ig like lectin 8)
- APOOL (apolipoprotein O like)
- ZNHIT1 (zinc finger HIT-type containing 1)
- FOXG1 (forkhead box G1)
- ZNF83 (zinc finger protein 83)
- CUL9 (cullin 9)
- DYRK2 (dual specificity tyrosine phosphorylation regulated kinase 2)
- NR0B1 (nuclear receptor subfamily 0 group B member 1)
- ZNRF4 (zinc and ring finger 4)
- PPP1R14B (protein phosphatase 1 regulatory inhibitor subunit 14B)
- CUL4B (cullin 4B)
- NR0B2 (nuclear receptor subfamily 0 group B member 2)
- PTK2B (protein tyrosine kinase 2 beta)
- FGA (fibrinogen alpha chain)
- AMDHD2 (amidohydrolase domain containing 2)
- ASF1B (anti-silencing function 1B histone chaperone)
- ZNF821 (zinc finger protein 821)
- GOLGA2 (golgin A2)
- CYP2E1 (cytochrome P450 family 2 subfamily E member 1)
- CDHR1 (cadherin related family member 1)
- RNF114 (ring finger protein 114)
- APPBP2 (amyloid beta precursor protein binding protein 2)
- CD7 (CD7 molecule)
- PRNP (prion protein (Kanno blood group))
- INF2 (inverted formin 2)
- ADCY2 (adenylate cyclase 2)
- MRM2 (mitochondrial rRNA methyltransferase 2)
- EN2 (engrailed homeobox 2)
- NOX4 (NADPH oxidase 4)
- KDM6A (lysine demethylase 6A)
- AFF1 (ALF transcription elongation factor 1)
- PTPRF (protein tyrosine phosphatase receptor type F)
- AGPAT4 (1-acylglycerol-3-phosphate O-acyltransferase 4)
- CDK12 (cyclin dependent kinase 12)
- ZNF862 (zinc finger protein 862)
- ZP2 (zona pellucida glycoprotein 2)
- ZNF84 (zinc finger protein 84)
- DBH (dopamine beta-hydroxylase)
- BLK (BLK proto-oncogene, Src family tyrosine kinase)
- TDRD3 (tudor domain containing 3)
- DKFZP434A062 (uncharacterized LOC26102)
- CALU (calumenin)
- CCPG1 (cell cycle progression 1)
- ZNF93 (zinc finger protein 93)
- DCAF11 (DDB1 and CUL4 associated factor 11)
- H4C4 (H4 clustered histone 4)
- ZRSR2 (zinc finger CCCH-type, RNA binding motif and serine/arginine rich 2)
- PSMA7 (proteasome 20S subunit alpha 7)
- ZNF365 (zinc finger protein 365)
- ZNF839 (zinc finger protein 839)
- APOE (apolipoprotein E)
- ANGPT2 (angiopoietin 2)
- CBLB (Cbl proto-oncogene B)
- PTBP2 (polypyrimidine tract binding protein 2)
- HNRNPM (heterogeneous nuclear ribonucleoprotein M)
- POLR1HASP (POLR1H antisense, pseudogene)
- COMT (catechol-O-methyltransferase)

Down-regulated or lower (41):
- ADRB2 (adrenoceptor beta 2)
- ALG8 (ALG8 alpha-1,3-glucosyltransferase)
- ANKRA2 (ankyrin repeat family A member 2)
- AP1M2 (adaptor related protein complex 1 subunit mu 2)
- APMAP (adipocyte plasma membrane associated protein)
- ARIH2 (ariadne RBR E3 ubiquitin protein ligase 2)
- ATP5PD (ATP synthase peripheral stalk subunit d)
- BATF (basic leucine zipper ATF-like transcription factor)
- BCL6 (BCL6 transcription repressor)
- CAPG (capping actin protein, gelsolin like)
- CASKIN2 (CASK interacting protein 2)
- CDC14B (cell division cycle 14B)
- CDC16 (cell division cycle 16)
- CDT1 (chromatin licensing and DNA replication factor 1)
- CIZ1 (CDKN1A interacting zinc finger protein 1)
- COL11A1 (collagen type XI alpha 1 chain)
- COL16A1 (collagen type XVI alpha 1 chain)
- CPOX (coproporphyrinogen oxidase)
- DRAP1 (DR1 associated protein 1)
- EED (embryonic ectoderm development)
- ELF5 (E74 like ETS transcription factor 5)
- ENDOU (endonuclease, poly(U) specific)
- ENPP1 (ectonucleotide pyrophosphatase/phosphodiesterase 1)
- EPHX2 (epoxide hydrolase 2)
- FOLH1 (folate hydrolase 1)
- GABRG2 (gamma-aminobutyric acid type A receptor subunit gamma2)
- GHR (growth hormone receptor)
- GNPDA1 (glucosamine-6-phosphate deaminase 1)
- GRN (granulin precursor)
- GUCY1A2 (guanylate cyclase 1 soluble subunit alpha 2)
- HLA-DRA (major histocompatibility complex, class II, DR alpha)
- HSPG2 (heparan sulfate proteoglycan 2)
- INPP1 (inositol polyphosphate-1-phosphatase)
- MAP4K5 (mitogen-activated protein kinase kinase kinase kinase 5)
- NPY (neuropeptide Y)
- OXA1L (OXA1L mitochondrial inner membrane insertase)
- PNOC (prepronociceptin)
- TMEM230 (transmembrane protein 230)
- WASF3 (WASP family member 3)
- ZXDB (zinc finger X-linked duplicated B)
- ZXDC (ZXD family zinc finger C)
